# LJP007 HCC515 24H-ibrutinib-1.11

Organism: Homo sapiens
Source: Enrichr library LINCS L1000 Chem Pert
Set type: genes differentially expressed after treatment with a drug or compound
Resource: https://clue.io/

Up-regulated or higher (75):
PDZD2, DDC, AMT, CAPN1, BPIFA1, MUC1, IGHD, DNAJC12, FTH1, SYBU, CARMIL1, KRT19, SOD2, CA12, UGDH, AKR1C2, SLC1A1, SCD, NHERF1, CPA3, H2AC6, PBX1, CYB5A, AP1M2, PAPSS2,
FXYD2, S100P, FGB, GPX3, EZR, F11R, MTSS1, EAF2, HLA-DRA, NPIPB3, TNS3, VAT1, COQ8A, LPCAT1, ANXA4, WDTC1, C14orf132, BAD, DZIP3, SEL1L3, FGFR4, UCP2, GREM1, S100A7, SCNN1A,
MAN1A1, CXCL5, CYP4B1, CDH1, GUSBP3, HMOX1, IMPA2, HLA-DQA1, KRT4, ALDH3B1, LOC100505650, GSTA1, SELENOP, ADD3, CCDC92, AKR1C3, ALDH2, IL17RB, TSPAN12, PDZK1, TSPAN13, TOB1, AKR1C1, PARP2, GATM

Down-regulated or lower (60):
ALDH1A3, ARL4A, CCL2, CDC42EP3, CDC45, CHIC2, COL9A3, CSGALNACT1, CTPS1, DKK1, DMD, DUSP4, DUSP6, EFEMP1, ENC1, EPHA2, ETV5, FOSL1, FXYD5, GATA6, GDF15, GLRX2, GSDME, HBEGF, HERC5,
HES1, HHEX, HK2, IER3, IFI16, ITGA6, KCNN4, KRT6B, LSM5, MGP, MT1G, MT1H, MT1HL1, MT1X, MT2A, NES, NFIB, NIBAN1, OLFM4, PDLIM3, PDLIM4, PHLDA1, PHLDA2, POSTN, PRSS2,
RGS4, SFRP1, SOX9, TCN1, TESC, TIGAR, TM4SF1, TNC, TRIB3, TYMS
